# TRIM47

Organism: Homo sapiens
Source: CM4AI KOLF21J CRISPRi Gene Perturbation Atlas, Harmonizome

Up-regulated genes (249):
ABCC12, ACTL10, AGXT2, AKR1B15, AMHR2, ANXA9, APOD, ARMCX5, ARMH2, ASCL2, ATAD2, B4GALNT1, BARD1, BCL2A1, BHLHA15, BPIFB1, BTN1A1, C10orf90, C1orf53, C3orf22, CCDC190, CCDC195, CD5, CDC42EP3, CELF3,
CFAP65, CGB7, CHKA, CHRM1, CHTF8, CIMAP1D, CIMIP3, CLDN22, CLEC20A, CNR2, CRYZL1, CSRP3, CST4, CTAGE15, CTSV, CTSW, CYP26B1, CYP2A6, CYP2D6, DAB2, DDX46, DEFB136, DKK1, DMAC2, DNAH2,
DNAJC22, DNAJC7, DRC3, DUSP29, ELMOD1, EMCN, EOLA1, EPGN, EPHA3, ERAP2, F2, F2R, FAHD2B, FAM131C, FAM186A, FAM209B, FGFBP1, FHIP1A, FXYD2, GAGE10, GALR2, GATAD1, GJB2, GJD4, GLIPR2,
GLYAT, GOLGA8R, GPR12, GPR151, GPR179, GRAP2, GYPB, HAPLN2, HBG2, HMGN5, HRG, IL22RA1, IQCF1, ITGB6, KCNA1, KIAA1755, KLK3, KLRF2, LAMP3, LCE1C, LEUTX, LGR5, LOC112694756, LOC124900192, LOX,
LRRC24, LRRC73, LY6G5C, LYVE1, MAEL, MAL, MARCOL, MEP1B, MMP24OS, MPL, MPP4, MRGPRX3, MT2A, MTUS1, MYL10, MYO1G, MYO7B, MYOC, MYOM3, MYPN, MYRF, NIM1K, NLRP6, NPC1L1, NPRL2,
NR5A1, NXF2B, NXPE1, NYX, OAS2, ODAPH, OLAH, ONECUT3, OR6J1, OTULIN, PAAF1, PADI1, PAGE4, PCDHA2, PCDHB6, PDE6B, PEX13, PITX3, PLA2G4E, PLAC8, PLCZ1, PLEK2, POSTN, POU2AF1, POU4F3,
PPP1R27, PROZ, PRPH, PSMC3, PSORS1C1, PTGDR, PTGIR, PTGIS, PTP4A1, PTPN11, PTPN7, PTTG2, PURB, RDH5, REP15, RFC4, RGCC, RGPD4, RGS4, RNASE6, RNF17, RNF170, ROM1, RPRD1B, RRP1B,
RSPO1, SAMD15, SAPCD1, SCO2, SERPINA10, SERPINB3, SERPINE3, SFTA2, SHCBP1L, SIM1, SIX2, SLC10A5, SLC26A9, SLC2A7, SLC32A1, SLC45A2, SLC46A2, SLC6A17, SLC6A18, SLC9C2, SOAT2, SOHLH1, SORBS1, SOWAHA, SPAM1,
SPI1, SPRR2G, SQOR, SRD5A2, STEAP2, STXBP4, SYN3, SYNE3, TAS2R5, TBC1D28, TBC1D3I, TCHH, TFAP2A, TGM1, THPO, TIGIT, TMED10, TMEM176A, TMEM205, TMEM212, TMEM273, TRIM63, TRMT6, TTC22, TUBA3E,
TUSC2, UGT2A1, UMODL1, VAX2, VCX3A, VWA3B, VWA5B2, VWF, VXN, WFDC6, WNT4, WT1, XCR1, XKRX, XPNPEP2, ZFP36, ZNF324B, ZNF346, ZNF385A, ZNF503, ZNF638, ZNF705D, ZNF875, ZNHIT6
